monochloroacetic-acid
Homo sapiens, Harmonizome dataset LINCS L1000 CMAP Chemical Perturbation Consensus Signatures

Set type: small molecule perturbation
Association: gene-small molecule associations by differential expression of gene following small molecule perturbation
Measurement: gene expression by L1000 assay

Decreased expression (3):
- INPP4B (inositol polyphosphate-4-phosphatase type II B)
- TIAM1 (TIAM Rac1 associated GEF 1)
- CANT1 (calcium activated nucleotidase 1)
